# TSPAN4

Organism: Homo sapiens
Source: Harmonizome dataset LINCS L1000 CMAP CRISPR Knockout Consensus Signatures
Set type: gene perturbation
Association: gene-gene associations by differential expression of gene A following perturbation of gene B
Measurement: gene expression by L1000 assay

tetraspanin 4. The protein encoded by this gene is a member of the transmembrane 4 superfamily, also known as the tetraspanin family. Most of these members are cell-surface proteins that are characterized by the presence of four hydrophobic domains. The proteins mediate signal transduction events that play a role in the regulation of cell development, activation, growth and motility. This encoded protein is a cell surface glycoprotein and is similar in sequence to its family member CD53 antigen. It is known to complex with integrins and other transmembrane 4 superfamily proteins. Alternatively spliced transcript variants encoding different isoforms have been identified. [provided by RefSeq, Jul 2008] (NCBI Entrez Gene Database, 7106)

Increased expression (250):
TM9SF3, GPM6B, CXCL12, NEBL, CA2, PTPRN2, FCER1A, S100P, JCHAIN, DLK1, ID4, RHOBTB3, NPIPB3, HMGCS2, SNCA, EIF5A, CD36, GPM6A, RGS1, GATM, CLU, PRDX2, PBX1, FGF13, NR2F1,
SORBS1, NTRK2, AZGP1, RNASE6, EGR3, CALML5, ZNF652, SOX9, PHLDA1, HEY1, RTN2, PLP1, SERPINA1, DNAJA3, SLC26A2, CPA3, HELLS, PTPRZ1, SCG5, MAP3K5, TADA2A, MT1M, HBB, CDC20, TYRP1,
CEP15, ARID4A, WNT5A, SORD, SRPX, PRIM1, FAM107A, PDE4B, GRIA2, ECI2, PRUNE2, EPHB2, HAUS2, HBD, TARP, HPGD, PDGFC, ENPP4, TCF7, MBD1, ID1, WWTR1, FXYD3, DMD, KAT2B,
NFASC, PIP4K2A, LANCL1, NLGN4X, CLC, NID1, QKI, EREG, ATP8B1, UGT2B28, NRCAM, ACSL5, NES, KYNU, CADM1, FABP7, CPVL, DHRS2, DDX11, TFR2, ZNF160, TSPAN7, PADI2, CSRP3, MAF,
ACP6, AP1S2, NUSAP1, MAMLD1, LTBP1, MAGT1, EEF1A2, PKIA, ZBTB20, SPCS3, PLIN2, P2RY14, TRMT2B, CHN2, SLC26A3, NPTX2, TSPAN13, PDLIM3, STK10, GPRC5B, PDZRN3, NOC3L, CCDC47, COL14A1, C7,
TGFBI, GRB7, LOXL2, ABCA8, ADH1C, ARHGAP15, ENTPD1, AKAP12, JAM3, EGR2, PTCH1, CST7, SMC1A, LXN, BMPR1A, LAMA4, ALDH5A1, TMEM106B, PDE4D, BLVRB, HPF1, FOSB, MINPP1, FCGBP, GPR183,
ZNF721, GCLC, FEZ1, KRCC1, MANSC1, PRR11, NFATC3, NAAA, COX15, PUF60, HMGB2, ARG1, MARCHF1, GGH, LORICRIN, LEF1, SEMA3C, APOLD1, C1R, FABP5, ARL4A, SELENOP, SPOCK2, FBXW12, LARS1,
MT1F, LAGE3, DIAPH2, TUBB2A, NEK2, KLHDC3, CDO1, NUCKS1, PLCB1, MAP2K6, F8, HMG20B, USP7, KLRB1, NDUFB8, KLF10, CPE, PRG2, DCXR, ARL6IP1, RALGPS2, ERI2, RNF125, KLHL27, ADAM28,
GUSBP3, POF1B, FABP1, HEPH, LMCD1, EGLN3, OIP5, TPD52, CNR1, MYBPC1, GPSM2, SLN, TMEM176B, LYZ, SGMS1, G3BP2, CAMK2N1, MYOF, BIRC5, LRRC17, RNASE2, COG7, TAC1, BCAS1, GPX2,
KCNN4, HIGD1A, RTN1, AMZ2, GPR65, OPHN1, ABAT, TRMT5, CCNB1, AGA, PON2, PALMD, P4HB, IL2RG, CYP39A1, UBE2S, AGTR1, ANK2, MOXD1, GALC, GRAMD1C, FOXF1, PRKACB, GZMB, DNAJC12

Decreased expression (250):
TIMM22 DNMT3A GAPDH PLAAT3 TFPI2 POSTN AMDHD2 EIF1AY PXDN VTCN1 ASS1 SLPI GNAS LCN2 TM4SF1 SERPINB2 KRT17 CTSZ SLCO3A1 NXN SERPINH1 MYO6 FN1 HSPA1A DDX3Y
STX3 KRT14 SMAD7 ELK3 MAFB ISG20 KDM5D ZNF195 LRRFIP1 IFITM1 CASP10 GALNT14 DBN1 HSP90AA1 CEACAM6 KRT18 EFNA1 POU2AF1 USP9Y DRAM1 S100A9 NUPR1 KRT19 COMP IGFBP2
DEPP1 EMX2 CHORDC1 HOXC6 YBX3 TPP2 CUX1 LTBP2 MALL MYO1B ARHGEF18 TRIM44 ADAMTS1 MYC EIF5B MIS18BP1 CNOT4 REG1A PGGHG SPRR3 BTF3P11 HSPH1 KLK10 DDX6 DNAJA1
S100A2 RFTN1 BEX4 ANXA3 SNHG14 PSMF1 SF3B2 NKX2-1 CDK9 H1-4 RPS4Y1 CBX6 FXR1 BAD RSRC2 STC1 UBXN1 ACVR1B CXCL8 COL10A1 TMEM243 EPS8L2 MICB H1-2 TRIM22
MAFG ZNF281 WASL HEBP2 BRD4 SERPING1 TACSTD2 EFHD1 PRPF4 SLC17A7 NFKBIA FAM110B CRY1 RIT1 MAOA AGAP1 STK39 WASF1 FGD6 PLAAT4 PNMA8A INHBA ARMCX3 TTTY15 PPIG
CCDC85B CAMSAP1 SFTPB GCNT3 ZNRD2 CLDN7 MMP9 LDOC1 GLI3 IRX5 TAGLN STC2 MLXIP LRP2 HSPA6 KDSR MAP1S HMOX1 RAMP1 GABRE STK26 MICA KLK11 ANKRD11 WFDC2
LTA4H CITED2 DDX21 RSRC1 MZT2A HMGCS1 KIF1A CRIP1 ZNF43 CLDN1 PRAME KLF13 SPINT2 CSNK1E IFITM2 MAP9 TMCC1 KRT16 MYCN SLC31A2 GAB2 FADS1 NSG1 ARPC5L CCL18
TRIP6 SH3TC1 ADAM10 DNAJB2 BAG3 LAMB3 NINJ1 FZD2 EGFL6 VPREB1 CX3CL1 ZBTB43 N4BP1 E2F2 DPP4 SMPDL3B EIF3F SCGB1A1 FAM117A NPC1 CRCT1 SFTPA2 CD55 VGLL1 PARD3
TXN YBX1 SWAP70 FADS3 USP32P2 STK24 BPIFA1 AKT1 NDUFV1 LDHA RCOR1 SCPEP1 MLLT3 RFX7 MAP3K11 KCNJ15 STAT1 EIF2B2 SMAGP GSTP1 RPS26 S100A12 H1-5 RRAD COL1A1
SLCO4C1 FOLR1 LIMCH1 CD79B INSR MUC4 ZBTB16 RPS8 FNDC3B H1-3 LYN TAP1 NEFM IL1RN KLK5 RBM25 ATP5MG IGF1R CES1 ZNF654 MINK1 TSPAN14 LOX NINJ2 GAPVD1

Link: https://ncbi.nlm.nih.gov/gene/7106
